Organism: Homo sapiens
Source: Enrichr library RummaGEO DrugPerturbations 2025
Set type: genes differentially expressed after treatment with a drug or compound
Resource: https://rummageo.com/

Up-regulated or higher (1465):
AASS, ABCA12, ABCA3, ABCA4, ABCA5, ABCA6, ABCB1, ABCC1, ABCC9, ABHD3, ABLIM1, ABR, ACADM, ACBD7, ACHE, ACIN1, ACKR1, ACOD1, ACOXL, ACSL5, ACTA2, ACTN1, ACVR1, ADA2, ADAM28,
ADAR, ADARB2, ADAT1, ADGRD1, ADGRE5, ADGRG6, ADGRL2, ADGRV1, ADO, ADTRP, AFAP1, AFAP1L2, AFDN, AGAP6, AGBL3, AGPAT3, AGPAT4, AGPAT5, AHCYL2, AHRR, AIM2, AJAP1, AK1, AKAP13, AKAP6,
AKIRIN1, AKNA, AKT3, ALG11, ALOX5, ALPK2, AMOTL2, AMPD3, AMZ1, ANAPC5, ANAPC7, ANGPT2, ANK1, ANK3, ANKFY1, ANKIB1, ANKLE2, ANKRD10, ANKRD12, ANKRD13C, ANKRD22, ANKRD26, ANKRD33B, ANKRD44, ANKRD65,
ANO2, ANO5, ANO9, ANOS1, ANTXR2, ANXA1, ANXA7, AP1G1, AP1G2, AP4S1, AP5M1, AP5Z1, APBB2, APBB3, APELA, APOL6, AREG, ARFGEF2, ARGLU1, ARHGAP20, ARHGAP23, ARHGAP26, ARHGAP27, ARHGAP31, ARHGAP32,
ARHGAP45, ARHGDIB, ARHGEF11, ARHGEF6, ARID1A, ARID5A, ARL17B, ARL6IP5, ARMC9, ARNT2, ARRB1, ASAH1, ASPA, ASXL1, ATG2B, ATM, ATOX1, ATP10D, ATP13A1, ATP6V1B2, ATP8A1, ATP9A, ATP9B, ATRX, ATXN1,
ATXN7L1, B4GALT1, BACE2, BASP1, BCAS1, BCL11B, BCL2L11, BCLAF1, BCR, BDP1, BEND5, BHLHE41, BICDL1, BLCAP, BLK, BMP2, BMP2K, BMP5, BMP6, BNIP5, BTN2A2, BZW1, C12orf57, C14orf132, C1QTNF1,
C2CD3, C3orf62, C5AR1, CA8, CABIN1, CABLES1, CACNA1D, CACNA1E, CACNA2D1, CACNB2, CADM3, CADPS2, CALN1, CAP1, CARD6, CARD8, CASZ1, CBLN2, CBLN3, CCAR2, CCDC122, CCDC141, CCDC144A, CCDC6, CCDC82,
CCDC88B, CCM2, CCND2, CCND3, CCNL2, CCR6, CCR7, CCR8, CCSAP, CCSER1, CCZ1B, CD19, CD28, CD6, CD74, CD84, CD86, CD9, CD93, CDC16, CDC42BPA, CDC42BPB, CDH11, CDH18, CDH2,
CDK11A, CDK13, CDK14, CDK18, CDK5R1, CDK6, CDKN2B, CDKN2C, CDS2, CELSR1, CEMIP2, CEND1, CEP104, CEP135, CEP164, CEP290, CEPT1, CFAP410, CFAP44, CFLAR, CGN, CGNL1, CHDH, CHEK2, CHIC1,
CHMP7, CHORDC1, CHST15, CHST2, CHUK, CIITA, CIRBP, CLASP1, CLCN4, CLDN1, CLDN14, CLDN18, CLEC11A, CLEC17A, CLIC6, CLNK, CLPB, CLPTM1, CLPTM1L, CLSTN1, CMA1, CMBL, CMPK2, CMTM6, CNKSR2,
CNNM1, CNTLN, CNTNAP1, COL18A1, COL19A1, COL5A2, COL5A3, COL8A1, COLEC11, CPA2, CPA4, CPA5, CPEB2, CPM, CPNE5, CPT1A, CPT1B, CRACDL, CRACR2A, CREB3L1, CREBBP, CRISP3, CRMP1, CSMD1, CSRNP3,
CT45A10, CTBP2, CTNND2, CTNS, CTSA, CTSH, CTTNBP2NL, CUL9, CX3CL1, CXCL10, CXCL13, CXCL14, CXCR3, CXCR4, CYB561A3, CYB5R1, CYBRD1, CYFIP2, CYP1B1, CYP20A1, CYP27A1, CYP2J2, CYP4F12, CYP4V2, CYREN,
CYSLTR2, CYTH1, CYTH4, DAPP1, DBNDD2, DCAF4L2, DCAF8, DCLRE1C, DDI2, DDX17, DDX46, DDX5, DDX52, DDX60, DDX60L, DEF8, DENND4A, DENND5A, DEPDC5, DEPP1, DGCR8, DGKB, DGKD, DHCR24, DHRS3,
DHX37, DHX9, DIDO1, DIP2C, DLC1, DMAP1, DMD, DNAH17, DNAH9, DNAJA1, DNAJA4, DNAJB6, DNAJC10, DNAJC11, DNAJC16, DNAJC7, DNM3, DOCK10, DOCK11, DOCK2, DOCK5, DOCK8, DOCK9, DPY19L1, DSC3,
DSE, DSG1, DSG2, DSG3, DTX1, DTX2, DTX3L, DTX4, DUSP22, DUSP4, DUSP6, DZIP1, ECHDC2, EED, EFCAB6, EFNA1, EFNA5, EFNB2, EFR3A, EGFR, EGLN3, EHHADH, EIF2AK2, EIF4G2, EIF4G3,
EIF5, ELAVL4, ELL2, EMC1, EMC10, EML1, EML3, EML5, EMX1, ENKUR, ENOSF1, ENOX1, ENTPD1, ENTPD2, ENTPD4, ENTREP2, EOGT, EPB41L3, EPG5, EPHA2, EPHB1, EPHX2, ERC1, ERICH1, ERICH3,
ERICH5, ERVK3-1, ESAM, ETFDH, EVC, EVI2A, EVI2B, EXOC2, EXOG, EYA4, F13A1, F2R, F2RL1, F8A2, F8A3, FAM120C, FAM135A, FAM13B, FAM174B, FAM241A, FAM43A, FAM53B, FAM76B, FARP1, FARP2,
FASN, FAT2, FAT4, FBH1, FBXL18, FCGBP, FCMR, FDFT1, FERMT1, FEZ2, FGD6, FGF13, FHIP1A, FILIP1, FKBP15, FKBP1A, FKRP, FLNA, FLT1, FMNL3, FOXA2, FOXE1, FOXO1, FOXP1, FOXP4,
FREM1, FREM2, FRK, FRMD8, FRYL, FSCN1, FSD1L, FSTL3, FSTL5, FUBP1, FUS, FUT7, FUT8, FYB1, GAB3, GABPB2, GABRA4, GABRA5, GABRB2, GABRG3, GABRQ, GAGE12J, GAK, GALNS, GALNT1,
GALNT14, GALNT15, GAREM1, GAS7, GATA4, GATD1, GBA3, GCC2, GCNT1, GHRL, GIMAP4, GIMAP6, GIT2, GLB1L2, GLCCI1, GLIS3, GLS2, GLYR1, GMEB1, GNAQ, GNG11, GNL3L, GOLGA8B, GPAT2, GPAT3,
GPC4, GPC6, GPCPD1, GPNMB, GPR15, GPR55, GPS2, GPX3, GRB10, GRIK4, GRIN2A, GSTT1, GTF2H1, GTF2H2C, GTSF1L, GUCY1A1, GUCY1B1, H1-0, H2BC26, HABP4, HACD4, HCAR2, HCK, HDAC1, HDAC9,
HECW2, HELLS, HELZ2, HENMT1, HERC2, HERC4, HERC6, HHAT, HIF1AN, HIPK2, HIRA, HIVEP3, HLA-DMB, HLA-DRB5, HMGN3, HNRNPA2B1, HNRNPH1, HNRNPM, HOMEZ, HPGD, HPSE, HRNR, HS3ST1, HS3ST3B1, HSPA12A,
HSPA8, HSPH1, HTRA3, HYLS1, ICMT, ICOS, ICOSLG, IDH1, IFI27, IFI44L, IFI6, IFIH1, IFIT1, IFIT3, IFNAR1, IFNAR2, IGF1R, IGF2BP3, IGFBP3, IGFL2, IKBKE, IKZF1, IKZF3, IL10RA, IL12RB2,
IL13RA1, IL15, IL17RB, IL18, IL18BP, IL18R1, IL19, IL1R1, IL21R, IL2RG, IL32, IL3RA, IL9R, INO80, INO80C, INPP1, INPP5D, INPP5K, INSIG1, INTS8, INTS9, IPCEF1, IRAK2, IRF1, IRF2BP1,
IRF6, IRF9, IRS2, ISCU, ISG15, ISLR, ISX, ITGA5, ITGB2, ITGB3, ITM2B, ITPA, ITPKB, ITPR1, IVL, JADE2, JAG1, JAK3, JAKMIP2, JAZF1, KALRN, KAZN, KCNA1, KCNA3, KCNJ12,
KCNJ2, KCNMB3, KCNV1, KCTD12, KDELR2, KDM7A, KHDRBS3, KIAA0319L, KIAA0513, KIAA1217, KIAA1549L, KIAA1671, KIF26B, KIF3B, KIF5C, KIFBP, KITLG, KLF2, KLHL3, KLHL42, KRABD2, KRT16, KRT17, KRT3, KRT5,
KRT79, KRTAP19-8, KSR1, KYNU, L1TD1, L3MBTL4, LACC1, LAMA1, LAMP1, LCP2, LCT, LEF1, LEPROT, LEPROTL1, LGMN, LHFPL6, LHX2, LIG4, LILRA5, LIPH, LMBRD1, LOC102724971, LOXL3, LPCAT1, LRCH3,
LRFN5, LRIG3, LRP12, LRRC37A3, LRRK2, LRWD1, LSP1, LTB, LUC7L, LUC7L3, LY75-CD302, LYPLAL1, LYRM2, LYRM7, LYST, LZTS1, MALT1, MAN2B2, MAP3K13, MAP3K20, MAP3K21, MAP3K5, MAP3K9, MAP7D2, MAPK10,
MAPK4, MARCKSL1, MARCO, MARK1, MASP2, MAST4, MAT2A, MBTPS1, MCAM, MCL1, MCOLN2, MCPH1, MCRIP1, MDN1, MED12L, MED13L, MED17, MED22, MEOX1, MEST, METTL2B, METTL8, MEX3C, MFAP3L, MFAP5,
MGST1, MICAL1, MICU2, MIIP, MLC1, MLKL, MMP16, MMRN1, MNX1, MOCOS, MOGAT2, MOSPD2, MOXD1, MPC1, MPHOSPH8, MPV17L, MREG, MS4A1, MS4A7, MSL3B, MSLN, MSRB3, MSTO1, MTARC2, MTERF4,
MTG1, MTMR9, MTOR, MTUS1, MTX3, MUC15, MUC16, MX1, MX2, MYB, MYCBP2, MYD88, MYEOV, MYH9, MYO10, MYO16, MYO18B, MYO1D, MYOCD, MYOF, N4BP1, NAA11, NAALAD2, NAALADL2, NABP1,
NALF1, NANOS1, NAP1L4, NAPEPLD, NAV2, NAV3, NBEAL2, NBPF14, NBPF19, NBPF8, NCAM2, NCAN, NCBP1, NCCRP1, NCDN, NCKAP1, NCOA3, NCOA5, NCOA7, NCR2, NDFIP1, NDNF, NDRG1, NDST4, NDUFAF6,
NECTIN4, NEDD1, NEDD4L, NEFH, NEO1, NEURL4, NFATC2, NFIB, NFKB2, NFKBIA, NFRKB, NHSL2, NIBAN1, NID1, NIM1K, NIN, NIPAL4, NISCH, NKAIN2, NKTR, NLGN4X, NLRP3, NLRP7, NME8, NMNAT2,
NOC3L, NOL4L, NOL9, NOM1, NOMO1, NOTCH1, NOTCH2, NOTCH2NLB, NPIPB5, NPL, NPM2, NPNT, NPTN, NQO1, NR2F2, NRG2, NRP1, NRXN3, NSUN2, NT5E, NTRK2, NUAK2, NUB1, NUP188, OAS1,
OAS2, OAS3, OCA2, OGDH, OGT, OLAH, OPA3, OR2I1, OR2T3, OR2T5, OR2V2, OSTM1, OTUD7B, OTULIN, P2RY1, P3H2, PABIR1, PABPC1L, PABPC4L, PACSIN1, PAFAH1B1, PAG1, PALM, PANK3, PAPOLA,
PAPSS1, PARD6G, PARM1, PARN, PARP10, PARP12, PARP14, PARP15, PARP4, PARP9, PATJ, PBRM1, PCBP3, PCDH9, PCDHA6, PCDHB11, PCDHGA10, PCDHGA11, PCDHGA12, PCDHGB5, PCDHGB6, PCDHGC3, PCF11, PCM1, PCNT,
PCNX2, PCSK7, PDCD11, PDCD6IP, PDE10A, PDE1C, PDE4B, PDE4D, PDE4DIP, PDGFC, PDGFRA, PDPK1, PEA15, PEBP1, PEG10, PEPD, PER3, PGA5, PGGT1B, PGLYRP4, PHF20L1, PHYHIP, PIK3C2B, PIK3CG, PIK3R1,
PIK3R5, PINX1, PIP5K1C, PITPNA, PKHD1L1, PKP2, PLAU, PLCE1, PLCG2, PLEC, PLEK, PLEKHA5, PLEKHF1, PLEKHG1, PLEKHG2, PLIN2, PLXNB1, PLXNC1, PMEPA1, PMP22, PMPCB, PNISR, PNKD, POGLUT1, POLR3B,
POU2AF1, POU3F1, POU4F1, PPAN-P2RY11, PPEF1, PPFIBP1, PPHLN1, PPM1K, PPP1R10, PPP1R16B, PPP2R2C, PPP6R2, PPP6R3, PPWD1, PRAG1, PRDM1, PRDM2, PRDM8, PRG2, PRICKLE2, PRKAG2, PRKD3, PRKDC, PRL, PROC,
PRR18, PRR33, PRRT3, PRSS50, PRXL2C, PSD3, PSEN1, PSEN2, PSMD1, PSME2, PSME3, PTCH1, PTGER4, PTGIR, PTGS2, PTHLH, PTK2, PTPN13, PTPRD, PTPRE, PTPRG, PTPRK, PTPRM, PWWP3A, PXDNL,
PYHIN1, RAB29, RAB4A, RABGAP1L, RABIF, RADX, RAPGEF1, RAPGEF5, RASAL2, RASAL3, RASGRP1, RASGRP3, RASSF8, RB1, RBBP9, RBM19, RBM38, RBM47, RBM4B, RBM5, RBM6, RBMS1, RBMS3, RCAN1, RCBTB2,
REG4, RESF1, REV3L, REXO2, RFLNB, RFTN1, RFX5, RGPD5, RGPD6, RGS16, RGS20, RIC3, RIGI, RIMBP2, RIN3, RIOX1, RIPK1, RIPK4, RIPOR3, RNASE6, RNF121, RNF152, RNF180, RNF207, RNF213,
ROBO1, RORA, RORB, RPS6KA3, RPS6KA4, RPSA2, RSRP1, RSU1, RTL5, RTTN, RUBCN, RUNX3, S100PBP, SAFB2, SAMD4A, SAMD5, SAMD9, SAMD9L, SAMHD1, SATB2, SCAMP2, SCIN, SCLY, SCN2A, SCN3A,
SCNN1B, SCO2, SCRN3, SDC4, SDR42E1, SEC14L2, SEC14L3, SEC31B, SECISBP2, SECISBP2L, SELENOP, SEMA3A, SEMA3C, SEMA3D, SEMA3E, SEMA5A, SEMA6A, SEPTIN10, SEPTIN11, SEPTIN2, SERPINA1, SERPINA9, SERPINB1, SERPINB2, SERPINB8,
SESN3, SETD1B, SETX, SF1, SFPQ, SFRP2, SFT2D1, SGMS1, SGMS2, SGPP2, SH3PXD2A, SH3TC1, SHANK2, SHC3, SHFL, SHTN1, SIDT2, SIRAL1, SIX3, SLAMF6, SLAMF8, SLC12A6, SLC12A7, SLC12A9, SLC16A7,
SLC1A4, SLC20A1, SLC22A23, SLC25A20, SLC27A4, SLC2A6, SLC2A9, SLC35D2, SLC35E2B, SLC35E3, SLC35F3, SLC36A1, SLC38A3, SLC39A11, SLC39A6, SLC40A1, SLC41A2, SLC43A2, SLC45A3, SLC46A3, SLC4A2, SLC6A4, SLC7A2, SLC7A6, SLC9A7,
SLC9A9, SLF2, SLFN12L, SLFN5, SLIT3, SLITRK1, SLTM, SMAD1, SMAD3, SMARCA2, SMC6, SMG5, SMIM14, SMIM22, SMIM38, SMOC2, SNF8, SNRPD3, SNX11, SNX14, SNX19, SNX20, SNX7, SNX8, SNX9,
SOAT1, SOCS2, SORBS1, SORL1, SOX13, SOX5, SOX9, SP100, SP140L, SPARC, SPART, SPATA18, SPECC1, SPIN3, SPOCK1, SPOCK2, SPPL2A, SPRY4, SREK1, SRGAP1, SRRT, SRSF1, SRSF2, SRSF5, SRSF6,
SSTR2, SSX1, ST3GAL6, STAC, STAP2, STAT1, STAT3, STK11IP, STK17A, STK36, STK38, STK39, STK4, STRA6, STX7, STXBP1, STXBP6, SUSD6, SVIL, SWAP70, SYNE1, SYNRG, SYPL2, SYS1, SYTL2,
TACC1, TAF2, TAF6L, TAGAP, TANK, TAPBPL, TATDN2, TBC1D2B, TBC1D30, TBC1D3E, TBC1D8B, TBC1D9, TBCB, TCEAL7, TCF7, TCHP, TCTA, TEAD1, TECPR2, TENM2, TENM3, TENT5A, TEP1, TESC, TEX261,
TEX9, TFDP1, TFPI2, TGFBRAP1, THEM4, THEMIS, THEMIS2, THOC1, THSD7B, TIA1, TIAM1, TIRAP, TMCC2, TMEM132C, TMEM165, TMEM175, TMEM200A, TMEM244, TMEM273, TMEM50A, TMEM63A, TMOD2, TNFAIP3, TNFRSF11A, TNFRSF11B,
TNFRSF19, TNFRSF1B, TNFRSF21, TNFRSF9, TNFSF13B, TNFSF14, TNNC1, TOGARAM1, TOP3B, TOX4, TP53BP1, TP53BP2, TP53INP1, TPBG, TPCN1, TPMT, TPO, TPP2, TPRG1, TPRG1L, TRA2A, TRAF1, TRAF3, TRAF3IP3, TRAK2,
TRAM2, TRANK1, TRAPPC10, TRAPPC14, TRAPPC8, TREM1, TRERF1, TRIM14, TRIM2, TRIM22, TRIM25, TRIM35, TRIM55, TRIM56, TRIM61, TRPC1, TRPC4AP, TRPM7, TRPV6, TRRAP, TSC2, TSC22D1, TSHZ2, TSPOAP1, TSPYL5,
TTC17, TTC28, TTC7A, TTF2, TTPAL, TTR, TUBB2A, TUBB2B, TUG1, TUT7, TXLNA, TXNDC5, TYK2, UBA3, UBD, UBE2G2, UBE2QL1, UBLCP1, UBR1, UBTF, UEVLD, UGGT1, UGGT2, UGT2B17, UNC13B,
UNC13C, UPB1, URB1, USP15, USP18, USP21, USP40, USP48, USP8, UTP20, UTRN, UVSSA, VANGL1, VAV2, VCAM1, VCAN, VCL, VHL, VMA12, VOPP1, VPS13B, VPS13D, VPS16, VPS36, VPS39,
VPS45, VPS4B, VWA2, VWC2, WASHC2A, WASHC3, WDFY3, WDFY4, WDR1, WDR11, WDR44, WDR81, WFDC2, WHRN, WIPF1, WRAP73, WRNIP1, WSCD1, WWC3, XAF1, XBP1, XIRP1, XK, XPA, XRRA1,
YBEY, YBX3, YTHDC2, YWHAB, ZAP70, ZBED2, ZBTB10, ZBTB24, ZBTB40, ZBTB46, ZC3H12C, ZC3H12D, ZC3H14, ZDBF2, ZDHHC14, ZDHHC18, ZDHHC21, ZFHX2, ZFHX4, ZFP28, ZFP69, ZFYVE26, ZHX2, ZIM3, ZMIZ2,
ZMPSTE24, ZMYM4, ZNF10, ZNF117, ZNF260, ZNF267, ZNF274, ZNF280D, ZNF281, ZNF302, ZNF326, ZNF37A, ZNF382, ZNF462, ZNF512, ZNF521, ZNF540, ZNF544, ZNF549, ZNF555, ZNF583, ZNF594, ZNF608, ZNF638, ZNF641,
ZNF75A, ZNF780B, ZNF786, ZNF804A, ZNF81, ZNF827, ZNF831, ZNF844, ZNF891, ZNFX1, ZP4, ZSCAN23, ZSWIM6, ZYG11A, ZZEF1

Down-regulated or lower (1562):
AACS, ABCG1, ABHD10, ABHD4, ABHD5, ABHD6, ABHD8, ABL1, ABTB2, ACADS, ACAP2, ACBD3, ACOT2, ACOT7, ACP3, ACSF2, ACSL4, ACSM3, ACSM4, ACTG1, ACVR2B, ADAM23, ADCY6, ADD3, ADGRL1,
ADPRH, AEBP1, AFF1, AFF4, AFTPH, AGBL1, AGO2, AGPAT2, AGRN, AGTPBP1, AHCY, AHCYL1, AHDC1, AHR, AIG1, AJUBA, AK3, AK4, AKR1A1, AKR1C1, AKT1, ALCAM, ALDH18A1, ALDH1L1, ALDH2,
ALDH6A1, ALDOC, ALG3, ALKBH5, AMFR, AMOTL1, ANGPTL6, ANKRD37, ANKRD50, ANKS6, ANLN, ANO10, ANP32B, ANP32E, AP1S2, AP3S1, APOBEC3B, APOBEC3G, APOL1, APP, APPL1, AQP9, ARF1, ARF4, ARHGAP11A,
ARHGAP17, ARHGAP18, ARHGAP24, ARHGAP6, ARHGEF17, ARHGEF25, ARHGEF28, ARHGEF9, ARID5B, ARL5B, ARMCX2, ARPP19, ASB2, ASF1B, ASMTL, ASPM, ATF3, ATF5, ATP11B, ATP13A3, ATP1A4, ATP1B1, ATP2B4, ATP2C1, ATP5F1B,
ATP5MC2, ATP5MC3, ATP6V1A, ATP8B2, ATXN10, ATXN2L, ATXN7L3B, AURKA, AURKB, AXIN2, B3GNT2, B3GNT7, B4GALNT1, B4GALT4, B4GALT5, B4GALT6, B9D1, BACE1, BAZ2A, BBC3, BBOX1, BBX, BCAR1, BCAS3, BCHE,
BCKDHA, BCKDK, BCL2A1, BCL9, BET1L, BEX4, BHLHE40, BIN1, BIRC5, BLOC1S1, BLVRA, BMP8B, BMPR1A, BNIP3, BNIP3L, BRI3BP, BRIP1, BRSK1, BTBD2, BTG1, BTLA, BTN3A3, BUB1, BUB1B, BUB1B-PAK6,
C16orf86, C1D, C1orf198, C1orf54, C1QBP, C20orf204, C21orf91, C2orf72, C3orf52, C8orf33, C8orf88, CACNB3, CACNB4, CADM4, CALU, CAMK1D, CAMK2N2, CAMSAP1, CAMSAP3, CAMTA1, CAND2, CASTOR2, CBFA2T3, CBX2, CBX4,
CBX5, CBX7, CCDC50, CCDC74A, CCDC74B, CCDC85C, CCHCR1, CCL19, CCL3, CCL3L1, CCL4, CCL4L2, CCNA2, CCNB1, CCNB1IP1, CCNB2, CCND1, CCNF, CCNG1, CCNI, CCNI2, CCNT1, CCNY, CCT4, CD151,
CD163L1, CD200R1, CD226, CD274, CD2BP2, CD48, CD55, CD63, CD69, CD79B, CD80, CD83, CDC20, CDC25B, CDC42EP3, CDC42EP4, CDC42SE1, CDCA2, CDCA5, CDCA7L, CDCA8, CDH10, CDIP1, CDIPT, CDK1,
CDK16, CDK19, CDK2, CDK2AP2, CDK4, CDKL5, CDKN1B, CDKN3, CDT1, CELSR2, CELSR3, CENPE, CENPF, CENPH, CENPM, CENPN, CENPV, CEP20, CEP55, CEP57, CERS6, CERT1, CES3, CES5A, CFH,
CGB2, CHCHD10, CHCHD2, CHD4, CHML, CHORDC1, CHPF, CHPT1, CIBAR1, CKAP2, CKAP2L, CKAP4, CKAP5, CKS1B, CKS2, CLIC1, CLIC4, CLMN, CLTC, CMTM3, CNBP, CNN2, CNN3, CNNM2, CNPY2,
CNRIP1, COA8, COCH, COMMD3-BMI1, COPA, COPB2, COPG1, COPS2, COPS3, COPZ1, CORO1A, COX7A2L, COX8A, CPXM1, CRAT, CREB3L2, CRIM1, CRTC3, CRYM, CS, CSK, CSNK2A2, CTDNEP1, CTDSP2, CTIF,
CTNNA1, CTNNAL1, CTNNB1, CTNND1, CTSC, CTSF, CUTA, CUX1, CXorf38, CXXC5, CYB561, CYB5R2, CYFIP1, CYRIA, CYTH3, DAAM1, DACT1, DAD1, DAND5, DAPK1, DARS1, DBF4, DBN1, DCAF7, DCBLD1,
DCHS2, DCT, DCTN2, DCTN4, DCTPP1, DCUN1D1, DDAH1, DDIT4, DDOST, DDR1, DDX50, DDX6, DENND11, DENND1A, DENND1B, DENND2D, DENND6B, DEPDC1, DGKH, DGKI, DHRSX, DHTKD1, DIAPH3, DLGAP5, DLST,
DNAAF9, DNAJB5, DNAJB9, DNAJC1, DNAJC14, DNAJC3, DNASE1L3, DNMBP, DOCK6, DOK3, DOT1L, DPCD, DPYD, DPYSL2, DSTN, DTD1, DTL, DUSP16, DUSP2, DUSP5, DVL3, DYM, EBF1, ECE1, ECHDC3,
EDIL3, EDNRB, EEIG1, EEIG2, EGFL6, EGLN1, EHBP1, EHD4, EIF1, EIF1AX, EIF2A, EIF2D, EIF2S3, EIF3F, EIF3L, EIF4A1, EIF4EBP1, EIF4H, EIF5AL1, ELAVL2, ELF3, ELF4, ELOVL6, EMB, ENO1,
ENO2, ENPP4, ENTREP3, EOMES, EPB41, EPB41L2, EPB41L5, EPHA3, EPN2, ERAP2, ERCC5, ERP44, ESPL1, ESRRB, ESYT1, ESYT2, ETF1, ETV5, EVC2, EXOSC5, EXPH5, EXT2, F12, FAM107B, FAM114A1,
FAM117B, FAM133A, FAM162A, FAM169A, FAM171B, FAM8A1, FAM91A1, FAM9B, FANCG, FANCI, FASN, FAU, FBN1, FBRS, FBXO31, FBXO34, FBXO45, FBXO5, FCER2, FCGR2B, FCGRT, FCHO2, FCRLA, FDPS, FDXR,
FERMT2, FHIP2A, FKBP10, FKBP5, FKBP9, FLRT3, FMNL3, FNDC3B, FNIP1, FOCAD, FOXM1, FOXO3, FOXO3B, FOXP2, FRMD6, FRY, FTH1, FUCA1, FURIN, FXR1, FYB2, FYCO1, FYN, FYTTD1, FZD9,
GAA, GAB2, GAD1, GADD45B, GALK1, GAS2L3, GATM, GBE1, GBP2, GBP6, GCHFR, GCSAM, GDF11, GDI2, GFI1, GFOD1, GGA1, GGCT, GID4, GLDC, GLIS2, GLO1, GLRX, GLUL, GM2A,
GMDS, GMNN, GMPS, GNA11, GNB2, GNGT2, GNPDA1, GPR153, GPR157, GPR15LG, GPR183, GPRASP2, GPRC5C, GPSM1, GPSM2, GPSM3, GPX1, GPX7, GRAMD4, GRID1, GRK5, GRPEL2, GSE1, GSK3B, GSTCD,
GSTO1, GTF2A1, GTF2E2, GTF2IRD1, GTF3C1, GTPBP1, GTSE1, GUK1, GYPE, GYS1, H1-10, H1-2, H1-3, H1-4, H1-5, H2AC11, H2AC12, H2AC14, H2AC20, H2AC21, H2AC4, H2AC7, H2AX, H2AZ1, H2BC11,
H2BC12, H2BC13, H2BC14, H2BC15, H2BC17, H2BC18, H2BC3, H2BC4, H2BC9, H3C7, H4C15, HADH, HASPIN, HAUS4, HBD, HBE1, HBG2, HDAC2, HDGF, HDGFL1, HDGFL2, HDGFL3, HDLBP, HELZ, HERC5,
HERPUD1, HIC1, HILPDA, HIP1, HJURP, HLA-DQA1, HLA-DRB1, HLA-DRB3, HLA-DRB4, HMCES, HMG20A, HMGA1, HMGB2, HMGB3, HMGCL, HMGXB4, HMMR, HNRNPA0, HNRNPA1, HNRNPF, HNRNPLL, HNRNPUL1, HOMER2, HOOK2, HOOK3,
HOXB7, HPCAL1, HPS3, HS2ST1, HS6ST1, HSPA13, HSPA5, HTR1F, HTR2C, ID2, IDH2, IDI1, IFITM1, IFNGR2, IFT122, IFT140, IFT57, IGBP1, IGFBP4, IGSF3, IKZF2, IL10RB, IL17B, IL17D, IL4I1,
ILRUN, IMMT, INAFM2, INCENP, INF2, INPP5F, INSR, IPO5, IQGAP3, IRAG2, IRX5, ISOC1, ISY1-RAB43, ITGAL, ITGB1, ITGB5, ITM2A, ITPK1, ITPR2, ITPR3, ITPRIPL2, JARID2, JPH4, JSRP1, JUP,
KANK2, KAT2B, KATNAL1, KCMF1, KCND2, KCNH2, KCNIP2, KCNK1, KCNMB3, KCNN1, KCNQ5, KDELR1, KDELR2, KDM3A, KDM4B, KDM5B, KDM5C, KDM6A, KHDRBS1, KIAA0930, KIAA1549, KIAA1958, KIF11, KIF14, KIF15,
KIF18A, KIF18B, KIF20A, KIF20B, KIF21A, KIF22, KIF23, KIF2A, KIF2C, KIF3A, KIF4A, KIF5A, KIF5B, KIFC1, KL, KLF13, KLF15, KLF9, KLHDC3, KLHL11, KLHL15, KLHL23, KLHL24, KLHL36, KLHL6,
KLHL8, KLK1, KNL1, KNTC1, KPNA2, KRABD3, KRT18, KRT8, KRT86, KRTAP17-1, KYAT3, LAG3, LAMC1, LAMP5, LARGE1, LARP1B, LARP6, LCA5, LDAF1, LDHA, LDHB, LDLRAD4, LEPROT, LGALS3BP, LGALSL,
LILRB4, LIMS1, LIN7A, LITAF, LLGL1, LMAN1, LMNB2, LMO3, LMO7, LOC112694756, LONP1, LPGAT1, LPIN1, LRCH2, LRFN1, LRMDA, LRP12, LRP3, LRP5, LRP6, LRPPRC, LRRC23, LRRC41, LRRC49, LRRC4C,
LRRC58, LRRC8B, LRRTM4, LSM11, LSM2, LTBP3, LTBP4, LUZP4, LY6E, LYN, LYPLA1, LZTFL1, MAB21L1, MACC1, MACROD2, MAD2L1, MAF1, MAGED1, MAGEF1, MAGEH1, MAN1A1, MANBA, MAP1B, MAP2K1, MAP2K2,
MAP3K1, MAP3K4, MAP4K1, MAP4K4, MAPK13, MAPK3, MAPK6, MAPK8, MAPKAPK2, MARCHF9, MARCKS, MARK4, MAZ, MBNL1, MBNL3, MBOAT2, MCM7, MCMBP, MDK, MED12, MED8, MEGF9, MEIS2, MELK, MELTF,
MERTK, METRN, METTL16, MEX3D, MFAP2, MFHAS1, MGAT4B, MGAT5, MGLL, MGRN1, MICAL3, MID1IP1, MIER1, MIOS, MKI67, MKRN1, MLEC, MLPH, MMAB, MOB2, MOGAT1, MORF4L2, MPST, MRPL13, MRPL3,
MRPL36, MRPL53, MRPS2, MRPS34, MSL1, MSL2, MSL3, MSRB1, MT2A, MTA1, MTA3, MTCH1, MTCL2, MTFP1, MUC1, MUC13, MYADM, MYC, MYCBP2, MYDGF, MYG1, MYH10, MYL6B, MYO1E, MYO3B,
MYRF, MZB1, MZT1, MZT2A, MZT2B, NAB1, NAB2, NACA, NACC1, NACC2, NAMPT, NAPRT, NATD1, NBAS, NBDY, NBEA, NCALD, NCAPD2, NCAPH, NCBP2, NCBP2AS2, NCF1, NCF2, NCKAP1L, NCOR2,
NCS1, NDC1, NDC80, NDST1, NDUFB4, NEBL, NECTIN1, NEK2, NEK7, NEUROG3, NEXMIF, NFATC1, NFATC4, NFIX, NFKB1, NHERF2, NHSL3, NIBAN2, NINJ1, NIPSNAP1, NKD2, NLGN2, NLRX1, NMD3, NME2,
NNT, NOA1, NOL4, NPR2, NR1D2, NR1H2, NR2F6, NR3C1, NR4A2, NRCAM, NRGN, NRROS, NRSN2, NRXN2, NSG1, NSMF, NT5C, NT5DC2, NTN1, NUBP2, NUCB1, NUCB2, NUCKS1, NUDT16, NUDT19,
NUP210, NUSAP1, OAT, OAZ1, OGFRL1, OLFML2A, OR2V1, OR51B5, ORAI3, OS9, OSBP, OSBPL8, OSER1, OSTN, OTX1, OXR1, P2RY8, P3H4, P4HA1, P4HB, PA2G4, PADI2, PAGE2B, PAIP2, PAIP2B,
PAPOLG, PAQR7, PARD3, PARVB, PBX3, PBXIP1, PCBP1, PCBP2, PCBP4, PCCB, PCDHA4, PCDHB16, PCGF2, PCGF5, PCIF1, PCK2, PCLAF, PCNP, PCYOX1, PDCD1, PDCD10, PDE4A, PDGFRB, PDIA5, PDLIM1,
PDLIM7, PDPK1, PDRG1, PDXDC1, PDZD8, PEAK1, PELI2, PELI3, PELO, PER1, PEX5, PEX5L, PFDN5, PFKFB3, PFKFB4, PFN2, PGAM4, PGF, PGK1, PGM1, PGPEP1, PHACTR1, PHB2, PHF10, PHF13,
PHF2, PHF3, PHGDH, PIGS, PIK3AP1, PIK3R6, PIM2, PIMREG, PIP4K2A, PITPNC1, PITPNM1, PKIG, PKN2, PKN3, PLA1A, PLCB1, PLCL1, PLCL2, PLCXD1, PLEKHB1, PLEKHG3, PLEKHG5, PLK1, PLOD1, PLOD2,
PLPP5, PLS3, PLXNA1, PLXND1, PM20D1, PMAIP1, PMM1, PNRC1, POC1B, POF1B, POLK, POLR1D, POLR2H, POLR2M, PON2, POU2AF3, POU2F2, PPA1, PPFIBP2, PPIB, PPM1A, PPM1H, PPP1R26, PPP2R1A, PPP2R5B,
PPP4C, PPP4R3C, PPTC7, PRC1, PRDX2, PRDX4, PRDX5, PRIM1, PRKAB2, PRKAR1B, PRKCA, PRKCB, PRKCSH, PRKCZ, PRKG1, PRNP, PRPF38B, PRPS2, PRR11, PRR13, PRR5, PRR7, PRRX1, PRXL2A, PSIP1,
PSMB1, PSMB8, PSTPIP2, PTAFR, PTGES3, PTK7, PTMA, PTMS, PTP4A2, PTP4A3, PTPN11, PTPRC, PTPRF, PTPRJ, PTPRS, PTPRU, PTTG1, PXDN, PXK, PYCR1, QPRT, QSER1, QSOX1, R3HDM2, RAB11FIP4,
RAB34, RAB40B, RAB42, RAB7A, RABEP1, RAC2, RACGAP1, RAD18, RAD21, RAN, RANBP9, RAP2B, RARA, RASA3, RASA4B, RASGRP2, RASSF3, RASSF4, RBIS, RBM12B, RBM15, RBM7, RBMS2, RBMX, RECK,
RELA, REPIN1, RERE, RFNG, RFX3, RFX7, RGS3, RGS9BP, RHOA, RHOBTB3, RHOV, RIMKLA, RIPK2, RMI2, RMND5A, RMP64, RNASE1, RNASEH2A, RNF103, RNF11, RNF13, RNF138, RNF144A, RNF145, RNF157,
RNF169, RNF187, RNF19A, RNF208, RNF26, RNF4, RNF40, RNF41, RNF43, RNF7, RNPEP, RNPEPL1, RNPS1, ROBO2, RORA, RPL15, RPL18A, RPL22L1, RPL29, RPL3, RPL35A, RPL36, RPL37A, RPL5, RPL9,
RPLP0, RPLP1, RPLP2, RPN1, RPS11, RPS12, RPS15, RPS18, RPS19, RPS21, RPS23, RPS26, RPS29, RPS3A, RPS6KA5, RPS8, RPS9, RPSA, RRAS2, RRM1, RRM2, RSBN1, RSL24D1, RSRC1, RTL6,
RUMY3, RUSF1, RXRB, RYK, S100A9, SALL2, SAMSN1, SAPCD2, SCAPER, SCD, SCRN2, SDC1, SDCBP, SDHA, SEC13, SEC14L1, SEC23A, SEC24A, SEC24B, SEC24D, SEC31A, SEC61A1, SEC61B, SELENOH, SELENON,
SELENOW, SEMA4B, SEMA6D, SEMA7A, SENP5, SEPHS2, SEPTIN8, SERINC2, SERP1, SERPINB10, SERPINH1, SERTAD2, SESTD1, SET, SF3B5, SFTPA2, SGO1, SGO2, SGSH, SH3KBP1, SH3RF1, SHC1, SHCBP1, SHMT2, SIAE,
SIAH2, SIK2, SIL1, SIMC1, SINHCAF, SIPA1, SIRT2, SIX4, SIX5, SKA1, SKAP1, SKIL, SLC16A1, SLC16A3, SLC19A1, SLC19A2, SLC23A1, SLC25A15, SLC25A21, SLC25A3, SLC25A36, SLC25A6, SLC2A2, SLC2A3, SLC37A1,
SLC38A1, SLC39A10, SLC39A8, SLC39A9, SLC43A1, SLC43A3, SLC44A1, SLC4A7, SLC7A5, SLC7A7, SLITRK5, SLX1A, SMAP1, SMC1A, SMC4, SMURF2, SND1, SNTB1, SNX25, SOX18, SOX4, SP4, SPAG4, SPATA20, SPEF2,
SPIN4, SPINT2, SPIRE1, SPRED2, SPRY2, SPTBN1, SPTBN2, SRP68, SRPK2, SRRM3, SRXN1, SSBP2, SSH2, SSR1, SSR3, SSX2B, ST3GAL5, ST6GAL1, ST6GALNAC4, STAC3, STARD4, STAT5B, STEAP2, STEAP3, STIL,
STK11, STK24, STK32C, STMN1, STOM, STRADB, STX1B, SUCLG1, SUCO, SULF1, SUN1, SURF4, SYDE1, SYN1, TACC3, TAF1D, TAF4B, TAX1BP3, TBC1D1, TBC1D10B, TBC1D16, TBL1X, TBL2, TBX15, TCAF1,
TCEA1, TCF19, TCF7L2, TCFL5, TCTN2, TDO2, TENT4A, TESK1, TET3, TEX10, TEX13D, TFDP2, TFE3, TFG, TFRC, TGFB1, TGFB1I1, TGFBR3, TGOLN2, THRA, TICRR, TIMM9, TIPARP, TK1, TLCD3A,
TLE3, TLR6, TLR7, TMCC1, TMED10, TMED3, TMED4, TMED7, TMED9, TMEM107, TMEM119, TMEM120A, TMEM132A, TMEM167B, TMEM176A, TMEM176B, TMEM263, TMEM59, TMEM9, TMF1, TMOD1, TMSB10, TMX4, TNFRSF13C, TNFSF12,
TNFSF13, TNIK, TNPO2, TNS1, TOB1, TOM1L2, TOMM20, TOMM7, TOMM70, TOP2A, TOPBP1, TOR4A, TP63, TPI1, TPM4, TPST1, TPX2, TRIB3, TRIM24, TRIM4, TRIM59, TRIM71, TRIP6, TRIQK, TROAP,
TRPS1, TSC22D2, TSC22D3, TSHZ1, TSPAN12, TSPAN14, TSPAN3, TSPAN4, TTBK2, TTC3, TTK, TUBA1B, TUBB, TUFM, TUT4, TWSG1, TXLNB, TXN2, TXNDC12, TXNIP, TYMS, UAP1, UBA1, UBA2, UBALD2,
UBE2C, UBE2D2, UBE2E1, UBE2H, UBE2R2, UBE2S, UBL4A, UBR7, UBXN7, UCP2, UIMC1, UNC119B, UNC13D, UQCRFS1, URM1, USP1, USP13, USP22, USP3, USP30, USP32, USP43, USP9X, UTS2, UTS2B,
UTS2R, VAMP5, VARS1, VASH2, VASP, VAT1, VDAC1, VDAC2, VEGFA, VEGFB, VIRMA, VKORC1, VPS25, VPS37B, VPS54, WASF2, WBP11, WBP2, WDR41, WDR54, WEE1, WIPI1, WNT10A, WNT11, XIRP2,
XPO1, XPO6, YBX1, YEATS2, YEATS4, YIPF2, YWHAG, ZBED1, ZBED6, ZBTB11, ZBTB20, ZBTB38, ZCCHC7, ZDHHC4, ZEB2, ZFAND3, ZFAT, ZFP36L1, ZFX, ZG16B, ZGRF1, ZHX1, ZMAT3, ZNF100, ZNF146,
ZNF148, ZNF160, ZNF197, ZNF208, ZNF217, ZNF219, ZNF273, ZNF282, ZNF292, ZNF318, ZNF322, ZNF358, ZNF385A, ZNF385C, ZNF395, ZNF486, ZNF525, ZNF532, ZNF626, ZNF629, ZNF639, ZNF697, ZNF699, ZNF710, ZNF717,
ZNF736, ZNF768, ZNF775, ZNF821, ZNF850, ZNF880, ZNF90, ZNF93, ZNHIT3, ZSCAN12, ZXDB, ZYX

Set: GSE135030 3 V 0 FLUDARABINE HUMAN
Study: GSE135030
